# CRCGN016_MCF10A.TP53.M_24H:M01

Organism: Homo sapiens
Source: Harmonizome dataset Carcinogenome Chemical Perturbation Carcinogenicity Signatures
Set type: small molecule perturbation
Association: gene-small molecule perturbation associations by differential expression of gene following small molecule perturbation
Measurement: gene expression by L1000 assay

nitrofurantoin 99.3 um perturbation at 24 h in MCF10A.TP53.M (Carcinogenome)

Increased expression (324):
ZNF586, HMOX1, TXNRD1, MTHFD2, CHAC1, ASNS, ZNF134, PCK2, SNAP25, GLRX, FKBP14, COMP, CADM1, AARS1, ZNF671, ZNF551, GNAI1, AMDHD2, LOC128125814, ZNF419, PTGS2, PSAT1, GARS1, ZNF587B, KDM5D,
ZIM3, GABRG2, MCOLN1, ATP1A3, ZNF544, SLC3A2, ZNF304, STMN2, SARS1, YARS1, MLLT11, ATF4, CHN1, ZNF587, ZNF136, EIF1AY, ZNF91, SLC7A11, WIF1, ZNF135, PHGDH, ZNF211, RPH3A, ZNF426, TAGLN3,
IL1B, TRIB3, UGDH, TARS1, UPP1, NSG2, SYN1, GABRA1, XPOT, PYCR1, USP9Y, ZFP69B, THAP4, TMEM268, RALYL, CTSL, ZNF430, PACSIN2, ZNF548, NMNAT2, BPI, PMAIP1, IL1A, AURKC, ZNF761,
SNCB, DDX3Y, DUSP5, FERRY3, SYT1, TRH, RUNDC3A, KLHL7, ZNF93, ALAS1, ACTL6B, DDX10, DDA1, USP3, GOLT1A, NEFL, SHMT2, GTPBP2, BCL2L13, NECAP1, PCDHB13, ODR4, NEFM, REXO5, CDPF1,
CHAMP1, QPCT, SYP, BAMBI, ZNF415, EDEM1, MARS1, RBFOX1, NHLH2, SLC6A9, HSPA13, SLURP1, EFS, GABRD, SEC22A, GBX2, ZFAND1, ZNF667, DNAJB9, TIMM44, ZIC3, MAPRE3, CDK7, HBA1, EMC7,
POLD4, WARS1, SLC6A11, RGS11, CRCT1, CNTN1, MNS1, S100A12, CEACAM8, ZNF350, CEBPG, ATP6V1E1, WNT5A, SERPINE1, TMEM140, ANTXR1, ZNF787, PCSK1, ZNF253, STEAP1B, SNAP91, RAB30, ZNF273, ZNF814, BHMT2,
PIP5K1B, CBLN1, ATP6V1G2, PENK, TUBB4A, RBP4, ST8SIA3, CCN4, MATN3, CRYBB2, MAG, ECSIT, INHBA, KCNJ3, B3GALT2, BCL2L2, GABRB3, TGM3, DYNC1I1, PAPSS1, ZNF660-ZNF197, ZKSCAN7, ASPSCR1, FXYD7, FGF13,
BACE2, ELOVL4, BIRC7, OXR1, SLC1A4, VSNL1, CBARP, QTRT1, DUSP4, DCC, OMD, H1-1, PGAP4, GINS4, MAPK12, PCSK2, SH3GL2, MSRA, TBC1D2, PLAU, CEP15, OSGIN1, SCFD1, GLRA2, SPOCK3,
ACVR1, WASF3, GHITM, AMBN, LILRA3, NIT1, DAZ2, PTPRN, ATP6V0C, PGLYRP1, LAPTM4A, SDC1, ONECUT2, DEFA3, PCDHB12, IQCB1, CD19, TES, HAX1, KCNB2, SLCO2A1, CHIC2, PPCDC, ZSCAN18, BAX,
ZNF197, GPR37L1, SHB, GLRX2, LIAS, CAVIN3, MOSPD1, ZNF215, INHBE, OSBPL10, SYNGR1, NALF1, SP140, ANGPT1, SLC16A6, SLC18A1, ZXDA, IL36A, SQSTM1, EBF2, GRIA2, ZNF14, P2RX3, RRAGC, RNF13,
ENDOU, CD55, GSTZ1, RFNG, FLG, DKK4, BZW2, BCAS4, LOC122539214, LPAR1, ZNF562, JOSD1, MAPKAPK5, RBP3, KCNK3, SEMA4C, VAMP4, PREPL, TMX2, ZC3H15, MYCN, GREB1L, GBA1, NPTX1, TMEM35A,
ZNF44, TNFRSF12A, SLC12A5, KLHL12, ST18, CST1, MCTS1, MEF2B, TALDO1, PPEF1, HAND1, NDRG4, HCN2, PRSS58, PHYHIP, MMP11, TTC17, FGD1, CDC37, SLC2A11, PELO, ZSCAN2, RGL4, PKD2L1, IER3,
HPCAL1, YWHAH, EPRS1, NLGN4Y, PLPPR4, GPC1, ZNF682, PPP2R3B, LOC128125822, BRINP1, ARHGEF2, IL36RN, PID1, EPHB6, EPYC, SH3PXD2A, CCDC15, CCNA1, ZFY, NAMPT, RABGGTB, MCC, SVEP1, ELAVL2

Decreased expression (155):
KIF14, UBE2C, CCNB1, CDC20, ANKRD10, HMG20B, KIF20A, BLCAP, PLK1, PCNA, GRWD1, AURKA, DDB2, PSRC1, SMC1A, MATN2, TMEM50A, HMMR, THAP11, SLC9A8, TPX2, CCNF, HMGCR, CCNB2, AREL1,
DLGAP5, HMGB2, STMN1, NEK4, KIF4A, GOLGA8N, PAFAH1B3, BIRC5, RHBDF2, AP5S1, CIDEB, SNRPG, IGFBP7, USP9X, RALY, TOP2A, DAAM1, CDK1, SNRPB, PRAF2, ASPM, KIF15, CKAP5, F8, KDM6A,
SEC23B, CDC25B, GLB1, CRNKL1, PLOD1, HDAC1, PTTG1, HIPK3, VPS4A, ACOT8, POLR2B, HNRNPUL1, ATG2B, COG4, MYOM2, IDH3B, GFUS, TMPO, ZFHX3, AGGF1, ALDH9A1, NUSAP1, SNTB2, BAG3, FASTKD5,
DDX19A, METRN, WDR37, INCENP, BTN3A2, PPP1CA, UBOX5, CTDP1, PLCB3, SCAF8, KARS1, YBX1, MAN2B2, JAG2, PPIH, CKS2, HOXA5, CDKN1B, PGAM4, GOLGA8F, NUP133, SMARCD3, CKAP2, LIPG, KIFC1,
SPAG5, ZNF629, CX3CR1, TBC1D4, GNB2, TMEM231, CCL5, RACGAP1, LRIG1, NCOA6, CENPA, RYR1, SERF1A, H2AX, DHX38, MCM9, HEXIM1, FUCA1, PUDP, CEP55, ADGRE5, MICB, PIMREG, TCEAL4, CUTC,
TDP1, TMEM168, NT5DC2, CEBPA, CD320, ASF1B, TASOR, HSPA8, NBPF3, SNX5, CSNK1G2, SCPEP1, SELENOW, NEIL3, RBL2, FAM50B, DENND2D, DPYD, LONP2, PRPF8, SNX15, RIC8B, CTR9, SNRPB2, FLNA,
PSMC4, MVB12B, HNRNPA2B1, MAP2K2, TBC1D10C
